# K562 IVOSIDENIB 10UM 24H

Organism: Homo sapiens
Source: Enrichr library Sciplex Drug Perturbation Signatures 2025
Set type: genes differentially expressed after treatment with a drug or compound
Resource: https://jaspar.elixir.no/

Up-regulated or higher (499):
ABHD5 ACACA ACBD3 AGAP3 AGFG1 AHI1 AIG1 AKIRIN1 AKNA AKR1C1 ALKBH5 ANKRD26 ANTXR2 AREG ARFGEF1 ARHGAP21 ARHGAP24 ARHGEF12 ARID4A ASH1L ASXL1 ATAD2 ATF7IP2 ATG4B ATG5
ATP11B ATP2A2 ATP2B4 ATP9B AVL9 BACH2 BCL2L13 BIRC6 BRD1 BRIP1 BTAF1 BTBD7 CABIN1 CALR CALU CAMK2G CAND1 CAPZA1 CAPZB CASP9 CBFA2T3 CC2D1A CD151 CD2AP CD81
CDCP1 CDK13 CDKAL1 CDYL CENPK CEP290 CEPT1 CHCHD2 CHD1 CHD8 CHML CLCN3 CLIC1 CLIC4 CLSTN1 CLTCL1 CNOT6L CNST COG5 COL26A1 COPB1 COTL1 COX19 COX5B COX7A2
CPEB3 CPPED1 CRADD CREB1 CREB5 CRTC1 CSMD1 CSNK2A2 CTCFL CUL1 CUL3 CWC15 DBF4 DDI2 DDX54 DDX6 DEK DENND1A DENND5A DHCR7 DHX15 DIAPH1 DIDO1 DMD DMXL1
DNAJC11 DNPEP DPH6 DPY19L3 DROSHA DSCAM DYNC1LI2 DYNC2I1 DYRK1A ECM1 EDC3 EEA1 EFCAB10 EGFL7 EGLN1 EGLN3 EGR1 EIF2B3 EIF3B EIF3I ELL2 ELOVL5 ELP3 ELP6 EMC1
ENO1 ENSA EP300 EPHB6 ERC2 ERCC1 ERO1A ESCO1 EXOC6 EYA3 EZR FAF1 FAF2 FAM234A FBXL13 FBXO11 FBXO34 FBXO42 FLNB FLVCR1 FOXJ3 FOXO3 FTH1 FTL FURIN
G3BP1 G3BP2 GALK2 GALM GALNT11 GANAB GAPDH GATAD2A GEMIN5 GGPS1 GGT7 GMPR GOLGA3 GOSR1 GPHN GRAMD2B GRAP2 GRID1 GSTO1 HBG2 HECTD4 HEPH HILPDA HIRA HIVEP1
HMGA1 HMGCS1 HOMER1 HP1BP3 HSP90B1 HSPA4 HYOU1 IARS1 ICA1 ICAM4 IL23R ILRUN IMMP2L INSIG1 INTS1 INTS7 IP6K1 IRF2BP2 ITCH ITFG1 ITGA2B ITGA5 ITGAV ITM2A ITM2B
JARID2 KANSL1 KARS1 KAT6A KCNMA1 KDM3A KIF1B KIF2A KIF5B KLHL18 KLHL20 KPNA4 KPNB1 KRIT1 LARS2 LATS1 LCOR LDAH LDHA LDLR LGR4 LIMS1 LIN54 LLGL2 LMAN1
LMAN2 LMBR1 LMNA LMTK2 LNPEP LOC112694756 LONP1 LPIN1 LRP12 LTBR LTN1 LYPLAL1 MAN1A1 MAP3K14 MAP3K2 MAP3K5 MARCKSL1 MBNL1 MCL1 MCM3 MDH2 MDM4 MECR MED15 MED23
MEGF6 MFAP1 MFSD12 MICALL2 MINDY2 MKLN1 MOB1B MOB3A MORF4L2 MPHOSPH10 MRPL1 MRPS9 MRTFA MSMO1 MTDH MTIF2 MUSK MYB MYDGF MYO18B MYO1D MYO3B MYO9B N4BP2 NAE1
NALF1 NAMPT NASP NCALD NCAPG2 NDUFV1 NFX1 NOSTRIN NPC1 NSUN4 NSUN6 NUDT3 NUP133 NUP214 NUP62CL ORC5 OSBPL8 P4HA1 PACSIN2 PAFAH1B1 PAICS PARP4 PARVB PDIA6 PDPR
PFN1 PGK1 PGPEP1 PHF12 PHGDH PHTF2 PIAS1 PICALM PIGL PIGN PIK3CA PITX1 PKN2 PKP4 PLCL1 PLEC PLIN2 PMEPA1 PNPLA8 POGZ POLR3A POM121C POTEF PPIL2 PPP1R12A
PPP1R12B PPP2R5C PPP5C PRIM2 PRKCA PRKRIP1 PROS1 PRPF40A PRRC2A PSMB2 PTBP1 PTK2B PUM1 QRICH1 QTMAN R3HCC1L RAB10 RAB3GAP2 RAC2 RAP1A RAP1GAP RAPGEF1 RBM28 RBM39 RCC1
REL RERG RHD RHOQ RMND1 RNASEH1 RNF111 RNF145 RNF217 RNPC3 RNPS1 RPL11 RPL13A RPL4 RPLP0 RPN2 RPS12 RPS18 RPS23 RPS29 RPS3 RPS5 RPS9 RRM1 RUNX1
RYBP SAMTOR SART3 SASH1 SATB2 SCD SCMH1 SEC24D SEC62 SEMA4D SENP6 SEPTIN6 SEPTIN9 SERPINA2 SETD5 SF3A3 SFMBT2 SLC12A2 SLC16A1 SLC18B1 SLC1A5 SLC20A2 SLC25A3 SLC25A37 SLC2A1
SLC2A13 SLC2A3 SLC30A6 SLC38A5 SLC4A2 SLC6A8 SMARCC2 SMCHD1 SMYD3 SND1 SNX13 SNX31 SNX6 SNX9 SOD2 SORBS1 SORT1 SPRED2 SREBF2 SRGAP2C SRPRA SRSF10 SSB SSBP4 SSR2
ST6GAL1 STAT3 STAT5B STX6 SUMF1 SYMPK SYNGAP1 TAGLN2 TAOK3 TAPBP TCERG1 TCF12 TEX15 TFPI TGFB1 THRB TIMP1 TMEM161A TMEM192 TMEM245 TMOD1 TNFRSF10B TNIP1 TNNT1 TNPO2
TOP2B TOPBP1 TRHDE TRIM24 TRIM33 TRIM44 TRNAU1AP TRNT1 TTC17 TUBA1B TUT4 TXNRD1 UAP1 UBE2G2 UBE3C UPF2 UQCRH URM1 USP14 USP20 USP8 USP9X VIM WASF2 WDFY1
WDR26 WDR82 XKR3 XPO1 XRCC4 XRN1 XYLB YAF2 YARS1 YDJC YEATS2 YIPF4 ZFC3H1 ZKSCAN1 ZKSCAN5 ZMIZ1 ZMYND8 ZNF124 ZNF346 ZNF397 ZNF426 ZNF609 ZNF638 ZNHIT6

Down-regulated or lower (499):
TMEM181, PARD3, NDRG3, KCTD20, ABCA3, SLC39A6, CSPP1, TBCA, TM9SF3, FAM135A, ATIC, VPS13C, AAGAB, PLEKHA5, SKP1, HDAC3, SCN9A, HSPA4L, RNASEK, RRAS2, PROC, TCF3, FBXO17, PAAF1, TBC1D22A,
CCNF, NUP107, MTHFD1L, RNASE12, TCP1, NIN, DSTYK, NOM1, UBP1, ANP32B, SMC5, CUL5, CEP128, KDM3B, ZDHHC14, CDC42SE2, GNAQ, IMMT, SH3BGRL3, APPBP2, RNF168, RORA, MAPK1, GRB10, HERC2,
IQGAP1, BRD4, CBFB, ARID2, ELP4, ERC1, ANKRD27, APBA2, SLA2, RAB40C, TMEM156, ZCCHC7, ITPRID2, TTC3, RFX7, GAB2, ERBIN, SH2B3, NAA25, CHST11, SMURF1, TOP2A, AGAP1, RYK, SMAP1,
GAN, PLIN4, SRPK2, PTH2R, ZNF431, SEC13, HNRNPF, SEMA3A, GART, SQSTM1, CTCF, NCOA2, FOXK1, RNF157, FNBP1, KRT8, RABGAP1L, CLSPN, MICU1, NT5DC1, CENPE, ESRRB, WASL, UBE2L3, DNM2,
DIP2B, BRWD1, SACS, SNRPD2, MEF2C, OSBPL3, VDAC2, CCSER2, SNRNP70, ERI3, UBL4A, SFXN5, RPL30, PIF1, EIF4B, PIKFYVE, PPA2, UBN1, PI4KA, STXBP5, RBM20, ENPP3, CCDC138, PHIP, OGA,
TMEM168, CYRIB, RAB6A, RAP1B, PDE3B, BTF3L4, DOCK9, CREBBP, EIF2S2, SLC35F2, REPS1, RPL36, UVRAG, CRKL, MTPN, AAK1, MIB1, DHDDS, GALNT15, WAC, MBD5, HBG1, DPP8, ZNF280D, PTPRB,
TET3, TNRC6B, PEX14, ZNRF1, PPP6R2, OGT, IQGAP2, GOLGA1, EZH2, RCOR1, VAPA, ETV6, ZFPM2, ARF1, SMIM14, RPAP2, APTX, BAG6, PRKCB, OLA1, BAZ1B, FBXO46, RAB27A, RBBP8, PDXDC1,
RBBP4, MAP2K1, NLK, RBFOX2, GABRE, ZBTB35, UBTF, SLC23A1, CEP152, NUP98, USP32, SLC35F5, KIF13A, SPPL3, ALG8, TAC4, RBPJ, CENPF, HMMR, HSPA5, FRS2, MED27, TRAPPC9, GGNBP2, DGCR2,
KLHDC10, ARHGEF6, WRN, PPARD, NFE2L2, ZFR, EPN2, PDZD8, CUL4A, FCHO2, WDPCP, LNX1, EIF4G1, LARP4, MCM6, LUZP1, IGF1R, XRCC5, SNRK, DHCR24, CDK17, HOOK3, CELF1, SCLT1, EVI5,
NCKAP1, SLC19A1, SEL1L3, MLEC, GPC5, CDC14A, CHD4, USP34, TUBB, JUP, MGRN1, RBM41, NFAT5, PRELID2, RBM26, MGAT5, ITFG2, SGMS1, BRCA1, ASF1B, PBK, DPY19L1, SLC38A1, SLC25A21, RSRC1,
UBE2H, DMWD, DSG2, DNMT1, SLC6A6, RC3H1, RPLP2, ACADM, ABCA7, NIPBL, MAST4, BPTF, SIPA1L3, SNX29, PRRC2C, ZC3H7A, RCSD1, RHOH, FBXL5, TOX4, GNGT1, RPL18A, FBXO28, LYN, UBE2K,
GON4L, RTN4, CDC25C, IGF2BP3, HSP90AB1, NR6A1, LBR, GABPB2, KNL1, EPB41, PIK3CB, SERP1, SLC25A42, NDFIP1, RAB11FIP1, HERC1, PRKRA, CEP170, EVL, BLTP3A, CKAP5, EPS15, HLCS, TEC, PPIP5K2,
SOD1, CDC45, PCDH9, RPL15, VOPP1, CNKSR3, MKI67, RNF121, SLC71A2, NBEAL1, TBC1D14, DDX10, GSE1, WDR59, SCARB1, TNFAIP8, NSD1, LRIF1, ANKRD12, CXXC5, MARK2, TASP1, PPIB, NFATC2IP, INTS8,
GTF2E2, BUB1, CS, GFM1, SIK3, GNB1, DNASE1, SEL1L, C2CD3, SSH2, SNTB2, PRKAR2B, RPL12, KIF15, GCC2, NCOA6, REV3L, PRKACB, EHMT1, DHX32, GLUL, BICD1, NPLOC4, AGPAT5, UBE3D,
ZFYVE9, MYO9A, PDE11A, JAK1, NEDD4L, MFSD11, BCR, ESRRA, HSP90AA1, ANK1, AATF, TULP4, RC3H2, MEIS2, ASPM, COMMD10, MAP3K20, ATXN10, NDC1, RNGTT, TAF3, CLINT1, HNRNPC, ANKRD13C, KMT2A,
RAD18, SIK2, GMDS, INTS9, AHCYL2, MAP1B, FXN, ZNF318, SRRM2, NCOR2, CYBRD1, UBE2D2, NSRP1, TRAPPC10, CCNT1, GAPVD1, EIF5B, RAPGEF2, HM13, ARL15, CFH, XPO4, ABL1, SPATS2L, EPM2AIP1,
RANBP10, SUSD1, NMU, MRPS18B, ABCC1, TBL1X, PRKCSH, ARID1B, MCM7, MPZL1, PTGES3, TOP6BL, ABCC5, ZFAND6, NUMB, IFNGR2, SMC6, YWHAZ, GDA, ANKRD11, PHF20, RSF1, RTN3, MTCH2, FKBP5,
ADGRV1, ANO10, PRDX5, ERI1, PPP1R9B, CTDSPL2, RPS19, POLR1B, WDFY2, KIAA1328, CLTC, SIPA1L1, JMJD1C, SLC5A3, ELAVL1, ARHGAP18, ASPH, NFIB, CCNY, FBXW7, PTPRJ, PPP2R5E, SLTM, ATL2, ELAPOR2,
ETF1, PTPN12, ITPRIP, PRKD3, KIF4A, DDX46, ASAP1, AGPS, ACAP2, MAP4, CDC42BPA, CENPP, BTRC, HECTD1, AP3B1, HSPH1, TMEM135, MTFR1, YTHDF3, CNTNAP2, BCL2L1, AHNAK, PHF21A, POT1, ATF7IP,
UPF3A, RAD9A, FAM168A, TAF2, NCOA7, SOX6, YY1, ACLY, SRP72, LCORL, RELN, SERGEF, NKTR, WDR45B, TGFBR3, NUP210, KIF18B, UBAC2, WTAP, CCAR1, GAK, ATP1B3, TNPO3, MRTFB
